Organism: Homo sapiens
Source: Harmonizome dataset CMAP Signatures of Differentially Expressed Genes for Small Molecules
Set type: small molecule perturbation
Association: gene-small molecule associations by differential expression of gene following small molecule perturbation
Measurement: gene expression by microarray

Increased expression (99):
- AASS (aminoadipate-semialdehyde synthase)
- ADGRE1 (adhesion G protein-coupled receptor E1)
- APOE (apolipoprotein E)
- ARTN (artemin)
- ATN1 (atrophin 1)
- CACNA1G (calcium voltage-gated channel subunit alpha1 G)
- CACNA1I (calcium voltage-gated channel subunit alpha1 I)
- CACNB1 (calcium voltage-gated channel auxiliary subunit beta 1)
- CACNB2 (calcium voltage-gated channel auxiliary subunit beta 2)
- CAND2 (cullin associated and neddylation dissociated 2 (putative))
- CAPN2 (calpain 2)
- CAPZB (capping actin protein of muscle Z-line subunit beta)
- CCR1 (C-C motif chemokine receptor 1)
- CCR7 (C-C motif chemokine receptor 7)
- CD47 (CD47 molecule)
- CDK13 (cyclin dependent kinase 13)
- CEND1 (cell cycle exit and neuronal differentiation 1)
- CHRNA6 (cholinergic receptor nicotinic alpha 6 subunit)
- CILP (cartilage intermediate layer protein)
- COL11A1 (collagen type XI alpha 1 chain)
- COL13A1 (collagen type XIII alpha 1 chain)
- CREBBP (CREB binding lysine acetyltransferase)
- CUL3 (cullin 3)
- DAO (D-amino acid oxidase)
- DCN (decorin)
- DLK2 (delta like non-canonical Notch ligand 2)
- DNAI2 (dynein axonemal intermediate chain 2)
- DOCK6 (dedicator of cytokinesis 6)
- DPF1 (double PHD fingers 1)
- DSCC1 (DNA replication and sister chromatid cohesion 1)
- ECEL1 (endothelin converting enzyme like 1)
- EPM2A (EPM2A glucan phosphatase, laforin)
- FN1 (fibronectin 1)
- FST (follistatin)
- GADD45GIP1 (GADD45G interacting protein 1)
- GRIA4 (glutamate ionotropic receptor AMPA type subunit 4)
- GSK3A (glycogen synthase kinase 3 alpha)
- HOXA1 (homeobox A1)
- HPX (hemopexin)
- HUWE1 (HECT, UBA and WWE domain containing E3 ubiquitin protein ligase 1)
- IL1R2 (interleukin 1 receptor type 2)
- INKA2 (inka box actin regulator 2)
- ITGAM (integrin subunit alpha M)
- ITGBL1 (integrin subunit beta like 1)
- KANK1 (KN motif and ankyrin repeat domains 1)
- KRT6B (keratin 6B)
- KRT75 (keratin 75)
- LAIR1 (leukocyte associated immunoglobulin like receptor 1)
- LEFTY1 (left-right determination factor 1)
- LILRA6 (leukocyte immunoglobulin like receptor A6)
- LMF2 (lipase maturation factor 2)
- MARK4 (microtubule affinity regulating kinase 4)
- MBD2 (methyl-CpG binding domain protein 2)
- MCTP1 (multiple C2 and transmembrane domain containing 1)
- MED25 (mediator complex subunit 25)
- MIER2 (MIER family member 2)
- MRPL41 (mitochondrial ribosomal protein L41)
- MYOZ1 (myozenin 1)
- NFKB2 (nuclear factor kappa B subunit 2)
- NRF1 (nuclear respiratory factor 1)
- NYNRIN (NYN domain and retroviral integrase containing)
- OBSL1 (obscurin like cytoskeletal adaptor 1)
- OLFML2A (olfactomedin like 2A)
- OR2B2 (olfactory receptor family 2 subfamily B member 2)
- PDE4A (phosphodiesterase 4A)
- PDIA2 (protein disulfide isomerase family A member 2)
- PKP2 (plakophilin 2)
- PLK3 (polo like kinase 3)
- PPFIBP2 (PPFIB scaffold protein 2)
- PPP2R3B (protein phosphatase 2 regulatory subunit B''beta)
- PRAMEF11 (PRAME family member 11)
- PRLH (prolactin releasing hormone)
- PTAFR (platelet activating factor receptor)
- PTPN21 (protein tyrosine phosphatase non-receptor type 21)
- RANBP3 (RAN binding protein 3)
- RB1 (RB transcriptional corepressor 1)
- RGS12 (regulator of G protein signaling 12)
- RNASE4 (ribonuclease A family member 4)
- RORC (RAR related orphan receptor C)
- RPL23AP32 (ribosomal protein L23a pseudogene 32)
- RPS6KA6 (ribosomal protein S6 kinase A6)
- RTN2 (reticulon 2)
- SATB2 (SATB homeobox 2)
- SCUBE3 (signal peptide, CUB domain and EGF like domain containing 3)
- SERPINE1 (serpin family E member 1)
- SH2B1 (SH2B adaptor protein 1)
- SLC12A4 (solute carrier family 12 member 4)
- SLC6A3 (solute carrier family 6 member 3)
- SLC9A8 (solute carrier family 9 member A8)
- SNCAIP (synuclein alpha interacting protein)
- SPOCK2 (SPARC (osteonectin), cwcv and kazal like domains proteoglycan 2)
- SPOCK3 (SPARC (osteonectin), cwcv and kazal like domains proteoglycan 3)
- SSX3 (SSX family member 3)
- TBCD (tubulin folding cofactor D)
- THY1 (Thy-1 cell surface antigen)
- TLE2 (TLE family member 2, transcriptional corepressor)
- TLR3 (toll like receptor 3)
- TMPRSS6 (transmembrane serine protease 6)
- UGT2B28 (UDP glucuronosyltransferase family 2 member B28)

Decreased expression (97):
- PREX2 (phosphatidylinositol-3,4,5-trisphosphate dependent Rac exchange factor 2)
- RAD54L2 (RAD54 like 2)
- NRSN2 (neurensin 2)
- XYLT2 (xylosyltransferase 2)
- DNAJC28 (DnaJ heat shock protein family (Hsp40) member C28)
- ZNF16 (zinc finger protein 16)
- MED9 (mediator complex subunit 9)
- CHST8 (carbohydrate sulfotransferase 8)
- ENO3 (enolase 3)
- CEACAM4 (CEA cell adhesion molecule 4)
- TOP6BL (TOP6B like initiator of meiotic double strand breaks)
- FGD6 (FYVE, RhoGEF and PH domain containing 6)
- SLC68A1 (solute carrier family 68 member 1)
- ADGRE5 (adhesion G protein-coupled receptor E5)
- TRDMT1 (tRNA aspartic acid methyltransferase 1)
- VCPIP1 (valosin containing protein interacting protein 1)
- METTL16 (methyltransferase 16, RNA N6-adenosine)
- CTSF (cathepsin F)
- UNC119 (unc-119 lipid binding chaperone)
- EHHADH (enoyl-CoA hydratase and 3-hydroxyacyl CoA dehydrogenase)
- FOXI1 (forkhead box I1)
- STAB2 (stabilin 2)
- VPS50 (VPS50 subunit of EARP/GARPII complex)
- COPZ2 (coat protein complex I subunit zeta 2)
- AUTS2 (activator of transcription and developmental regulator AUTS2)
- MTNAP1 (mitochondrial nucleoid associated protein 1)
- VEZT (vezatin, adherens junctions transmembrane protein)
- CD82 (CD82 molecule)
- ITGA10 (integrin subunit alpha 10)
- CLDN17 (claudin 17)
- SLC66A1 (solute carrier family 66 member 1)
- PPT2 (palmitoyl-protein thioesterase 2)
- EN2 (engrailed homeobox 2)
- MALL (mal, T cell differentiation protein like)
- SIGLEC15 (sialic acid binding Ig like lectin 15)
- GPR19 (G protein-coupled receptor 19)
- ERN2 (endoplasmic reticulum to nucleus signaling 2)
- ZNF480 (zinc finger protein 480)
- FAAH (fatty acid amide hydrolase)
- NOD1 (nucleotide binding oligomerization domain containing 1)
- IDI2-AS1 (IDI2 antisense RNA 1)
- KCTD7 (potassium channel tetramerization domain containing 7)
- MYL5 (myosin light chain 5)
- ALPK1 (alpha kinase 1)
- PRPH (peripherin)
- SPTBN2 (spectrin beta, non-erythrocytic 2)
- SEMA4D (semaphorin 4D)
- LHX6 (LIM homeobox 6)
- CBL (Cbl proto-oncogene)
- EFNA3 (ephrin A3)
- ASAP3 (ArfGAP with SH3 domain, ankyrin repeat and PH domain 3)
- PIGN (phosphatidylinositol glycan anchor biosynthesis class N)
- POLL (DNA polymerase lambda)
- RALGPS2 (Ral GEF with PH domain and SH3 binding motif 2)
- RFXAP (regulatory factor X associated protein)
- ZFTRAF1 (zinc finger TRAF-type and ring finger containing 1)
- EXD3 (exonuclease 3'-5' domain containing 3)
- NPIPB3 (nuclear pore complex interacting protein family member B3)
- ADTRP (androgen dependent TFPI regulating protein)
- MAP4K2 (mitogen-activated protein kinase kinase kinase kinase 2)
- STEAP1 (STEAP family member 1)
- MORN1 (MORN repeat containing 1)
- FGL1 (fibrinogen like 1)
- ZNF552 (zinc finger protein 552)
- ATG10 (autophagy related 10)
- STAG3 (STAG3 cohesin complex component)
- SLC16A10 (solute carrier family 16 member 10)
- OSMR (oncostatin M receptor)
- SLC22A14 (solute carrier family 22 member 14)
- LMX1B (LIM homeobox transcription factor 1 beta)
- LONRF3 (LON peptidase N-terminal domain and ring finger 3)
- ZNF532 (zinc finger protein 532)
- CD8A (CD8 subunit alpha)
- AHNAK2 (AHNAK nucleoprotein 2)
- GPATCH2L (G-patch domain containing 2 like)
- TRIM5 (tripartite motif containing 5)
- MUC3A (mucin 3A, cell surface associated)
- ACTL8 (actin like 8)
- IQSEC2 (IQ motif and Sec7 domain ArfGEF 2)
- NPFFR1 (neuropeptide FF receptor 1)
- NNAT (neuronatin)
- PDE5A (phosphodiesterase 5A)
- SEMA6D (semaphorin 6D)
- WDR33 (WD repeat domain 33)
- KREMEN2 (kringle containing transmembrane protein 2)
- CPB1 (carboxypeptidase B1)
- STRA6 (signaling receptor and transporter of retinol STRA6)
- TFAP4 (transcription factor AP-4)
- MGC12488
- CORT (cortistatin)
- MSI1 (musashi RNA binding protein 1)
- NACA2 (nascent polypeptide associated complex subunit alpha 2)
- SNAPC2 (small nuclear RNA activating complex polypeptide 2)
- KCNK12 (potassium two pore domain channel subfamily K member 12)
- HDAC5 (histone deacetylase 5)
- H4C5 (H4 clustered histone 5)
- SEMA7A (semaphorin 7A (JohnMiltonHagen blood group))

Gene list: eldeline-6026
